# CRCGN008_HEPG2_24H:E01

Organism: Homo sapiens
Source: Harmonizome dataset Carcinogenome Chemical Perturbation Carcinogenicity Signatures
Set type: small molecule perturbation
Association: gene-small molecule perturbation associations by differential expression of gene following small molecule perturbation
Measurement: gene expression by L1000 assay

[(phosphonomethyl)amino]acetic acid compound with 2-propanamine (1:1) 20.45 um perturbation at 24 h in HEPG2 (Carcinogenome)

Increased expression (36):
- ABHD6 (abhydrolase domain containing 6, acylglycerol lipase)
- IKBKE (inhibitor of nuclear factor kappa B kinase subunit epsilon)
- NR1H2 (nuclear receptor subfamily 1 group H member 2)
- UBQLN2 (ubiquilin 2)
- ALDOC (aldolase, fructose-bisphosphate C)
- AMDHD2 (amidohydrolase domain containing 2)
- NOTCH1 (notch receptor 1)
- INPP4B (inositol polyphosphate-4-phosphatase type II B)
- PPARG (peroxisome proliferator activated receptor gamma)
- P4HTM (prolyl 4-hydroxylase, transmembrane)
- KCNK1 (potassium two pore domain channel subfamily K member 1)
- PRR15L (proline rich 15 like)
- C2CD2 (C2 calcium dependent domain containing 2)
- HLA-DRA (major histocompatibility complex, class II, DR alpha)
- NNT (nicotinamide nucleotide transhydrogenase)
- CBR3 (carbonyl reductase 3)
- SSBP2 (single stranded DNA binding protein 2)
- PHKA1 (phosphorylase kinase regulatory subunit alpha 1)
- MOK (MOK protein kinase)
- GARRE1 (granule associated Rac and RHOG effector 1)
- TIAM1 (TIAM Rac1 associated GEF 1)
- PIGB (phosphatidylinositol glycan anchor biosynthesis class B)
- TBPL1 (TATA-box binding protein like 1)
- USP6NL (USP6 N-terminal like)
- SFTPB (surfactant protein B)
- NSDHL (NAD(P) dependent 3-beta-hydroxysteroid dehydrogenase NSDHL)
- DCUN1D4 (defective in cullin neddylation 1 domain containing 4)
- ITM2A (integral membrane protein 2A)
- ADAT1 (adenosine deaminase tRNA specific 1)
- HEBP1 (heme binding protein 1)
- MAN2A1 (mannosidase alpha class 2A member 1)
- CNPY3 (canopy FGF signaling regulator 3)
- METRN (meteorin, glial cell differentiation regulator)
- KDSR (3-ketodihydrosphingosine reductase)
- POLE2 (DNA polymerase epsilon 2, accessory subunit)
- CDC45 (cell division cycle 45)

Decreased expression (30):
ST6GALNAC2, NT5DC2, CCDC86, IARS2, LDHD, ALDH1A1, FGFR4, HMGCS1, TLE1, RNF167, SUPV3L1, FBXO7, OXA1L, DERA, TOR1A, SPAG4, PRPF4, WNT7A, TES, CLIC4, TUFM, SART1, CRYM, PLA2G15, RPRM,
CGREF1, FHL2, FIBP, ATP6V0B, PCK2
